Organism: Homo sapiens
Source: Enrichr library L1000 Kinase and GPCR Perturbations
Set type: genes differentially expressed after knockdown, knockout, mutation or overexpression of the named gene
Resource: https://clue.io/

Up-regulated or higher (300):
GCKR, EVI5, TMEM254, CPN2, RUNX2, HOXD3, SOD2, ATP6V1D, TOX, UGT2B4, NIPBL, FAM90A1, THNSL1, FXYD7, MYBBP1A, PATZ1, EFR3B, HIGD1B, HOXD1, LENEP, ZMIZ1, SLC29A3, FSD1, PPIE, TOR3A,
LOC400084, BAG6, RAN, ADAMTSL2, ALPI, AK5, ANKRD53, PDE6B, ZC2HC1C, GPR25, EXOSC2, TFAP2B, JAK3, PLAC4, HCFC1R1, UCP1, RANBP2, TBC1D5, GOLGA8A, CSNK1E, PPAN, KATNIP, VWA7, LOC100129648, HNF1B,
C1QA, CPT1A, CEMP1, OR7E19P, NLE1, AKR1C4, QTGAL, NIF3L1, ATP6V1C1, AADAC, PRDM9, CHRNA4, DNAH3, RALGAPA1, TMPRSS5, KHDC4, GON4L, DHX30, LEPR, PTTG2, PHF20, C1orf56, RAB3D, SEL1L, MYL7,
ELP6, SLC9A2, LOC100130354, CYTIP, PARPBP, TSR3, BLTP1, SLC12A4, AKAP4, LIG1, GRM8, GNAI1, MLLT1, KLHL4, TBX2, DFFB, ATXN10, SLC31A2, ATXN2, MTMR1, GPR162, PRICKLE3, EPB41L4A, ST8SIA5, THPO,
H1-1, VDAC1, MTSS2, MRPS12, IFT20, BTNL3, ARHGAP25, IL21, SEMA7A, ACIN1, DENND6B, EPN1, PYGL, SARDH, TK2, CFAP410, WDR19, IL13RA2, KRT9, ALPL, FGFR2, SCTR, DBH, CARD9, IFI30,
GRM4, CEACAM4, NEUROG2, AGAP2, CLMN, TNNI3, CDX4, YIPF5, VCAM1, DELEC1, ACSM1, ETV1, KAT8, KDM7A, ARMC1, KCTD17, UBA5, RACK1, HOXA6, THOC1, ARID5A, H3C3, ERF, FGF8, CNN3,
PACS1, FETUB, PDS5B, AIM2, KLHDC2, WTAP, SIKE1, MTNR1B, PPP1R14D, SFRP5, MYBPC3, CRYGC, FRK, MRTO4, CRACDL, TINF2, TAS2R3, ADAM2, GFRA3, HRC, EIF4A2, CYB561, PIP5K1A, GGTLC2, ATF6B,
ZBTB20, CDH15, SRD5A1, DDX3X, GALNT8, GHR, DENND4B, COPS8, SUCLG2, ZNF783, ABCB11, CUL4A, LOC100131510, EIF3D, NFKBIL1, RIN2, PSORS1C1, FAM50A, CDKL1, FCN2, TXNDC15, CNTFR, GK2, ZFP30, SRRM2,
MIR622, BRAF, TBX5, GTF3C5, FPR1, KCNAB2, LZTS1, LMAN1L, SLC66A1, MAP3K13, SCN1A, KLF12, CDC40, DTX2P1-UPK3BP1-PMS2P11, PAPOLB, ARSD, PTGS2, MAX, IQSEC3, UQCRC2, PDE6G, GOLGA8B, TXLNG, SLC6A11, LILRA1,
POLR3C, PAIP2B, GP1BB, MATK, CD300A, GABRR2, TRNAU1AP, ATP4A, TOE1, KCNIP2, STEEP1, UBA3, TASL, FBL, H3C10, RNF114, HIPK2, PRMT2IP, LRRC40, PIGL, WNT11, RPL37, UCKL1, RBBP9, TOMM40,
WDR74, TNFSF15, RIDA, TBX10, EFNB1, ALAD, SLC1A6, SPICE1, PCDHGA11, SYDE1, LRRC36, GRHPR, N4BP1, MC2R, OR7E24, SPART, HOXA10, SMARCA5, APOE, NEIL1, EDN2, SMG7-AS1, CCAR2, ARFIP1, ROCK1,
BEX3, PDCD6, LRP5, PRDM5, DHRS1, NUDT3, SLC13A4, MAPK4, PELI1, TMSB10, CSDE1, PTEN, ENTPD5, MAP4K3, TUBGCP4, H3C2, MRPL48, VEGFB, SPOUT1, ICA1, RAD17, OCRL, CPSF4, CD2BP2, OCLN

Down-regulated or lower (300):
ABCD2, AGFG1, AGTR2, AKIRIN2-AS1, ALOX12B, ALS2CL, AMELX, ANKS1B, ANXA2P3, AOC2, ARMC8, ARSB, ASL, ATAD5, ATAT1, ATG13, ATG4B, ATP2B4, ATRN, BBS7, BBS9, BCAS1, BCS1L, BIRC5, BLK,
CAPN6, CAPZB, CCDC70, CCDC82, CCR4, CCZ1B, CD3E, CD46, CDC25A, CEND1, CENPA, CERNA1, CGREF1, CHRNB3, CLK3, COX8A, CRCT1, CSF2, CSPG4, CYB561D2, CYLC1, DCTD, DDR1, DENND2A, DGKE,
DLGAP1, DLK1, DNAJC11, DOCK6, DR1, DRD3, DTNA, DYM, DYRK1A, E2F6, EIF1, EIF3J, ELAVL2, ELOVL1, ENOSF1, EPCAM, EPS15L1, EXO1, EXOC2, EXOC6B, EZH1, FAAP100, FAF1, FAM135A, FCF1,
FOXN1, FOXRED2, FPR2, FSHR, FUT4, FYN, GALNT10, GALR1, GDF15, GFOD3P, GIPC1, GJB3, GJC2, GLRA1, GLRX5, GPATCH4, GPD1, GTF2E2, H2BC3, H4C2, H4C4, HCG4, HCRT, HCRTR1, HGS,
HHEX, HIP1R, HMGB1, HNRNPA3P1, HNRNPH3, HNRNPM, HPS4, HRH4, HS2ST1, HUS1, HUWE1, IFNA2, IFNA8, IL36RN, IL5, IL5RA, IMPA2, IMPG2, INVS, IRF3, ITGAE, KCNE1, KCTD9, KIF24, KLF3,
KLK7, KLK8, KPNA3, KPNA4, KRT35, LCAT, LDHAL6B, LFNG, LINC01565, LNPEP, LOC100506469, LOC100507619, LOC79999, LTA, LY6G5C, LY6G6E, LYRM2, MAGEA10, MAGEA5P, MALL, MAP2K5, MED25, MED28, MED8, MGC13053,
MICAL2, MKI67, MKRN3, MORC1, MPL, MRPL39, MRPS18A, MSH4, MSL2, MTF1, MYT1L, NOVA1, NOX3, NPLOC4, NR2F6, NRDE2, NRXN3, NSD3, NSUN7, OGFOD1, OR10C1, OR2B6, OR2F2, OR2H2, OR2W1,
OR7E87P, OVGP1, P3H1, PAPOLG, PAXBP1, PCBD1, PCDHB17P, PCNA, PCSK5, PDE12, PDPR, PEAK1, PIP5K1C, PISD, PKP3, PLD2, PMF1, PNLIPRP2, POF1B, POLR2L, POLR3B, POR, POU6F1, PPARA, PPIB,
PRDM2, PREX2, PRPF8, PRSS1, PSG3, PSMC4, PTH, PTK6, PWAR5, PXMP2, RAB27A, RAG2, RAPSN, RBM22, RBM4B, RBMY2FP, RCBTB1, RECQL5, RFNG, RFPL1, RFPL3S, RHBDD3, RHOG, RIPPLY3, RNF122,
RNF24, RPN1, RPS4Y1, SACK1E, SCLY, SEC61B, SEMA4F, SENP3, SH2D2A, SIN3B, SIRPB1, SLC12A5, SLC25A31, SLC25A42, SLC4A10, SLC5A4, SLIT1, SMAD6, SMPD1, SNTB2, SOS1, SOX15, SP2, SPHK2, SPOCK2,
SPRYD7, STAMBPL1, STIM1, STOML1, STS, SUPT7L, TBX19, TEX12, TFDP2, THUMPD2, TIMM50, TJP1, TLL1, TLL2, TMEM50B, TMF1, TNFSF11, TNPO2, TNR, TRAC, TRGV5, TRIM52, TRPC5, UBASH3A, UBE2O,
UFD1, UGGT1, URM1, USP2, UTP25, VAX2, VENTXP1, VIL1, VN1R1, VPS28, VSTM4, VWA1, ZBP1, ZBTB6, ZBTB7C, ZFAND3, ZNF180, ZNF407, ZNF410, ZNF460, ZNF550, ZNF771, ZNF8, ZNF813, ZNF814

Set: FZD3 knockdown 96h HEPG2
